Organism: Rattus norvegicus
Source: Enrichr library DrugMatrix
Set type: genes differentially expressed in rat or human cells and tissues after a compound
Resource: https://ntp.niehs.nih.gov/drugmatrix/

Up-regulated or higher (352):
Abca8a, Abcb11, Abcc6, Abhd14b, Acaa1b, Acaa2, Acad8, Acadm, Acads, Acadvl, Acox2, Adh1c, Adhfe1, Adi1, Adora1, Adora3, Adra2b, Agl, Agt, Aifm1, Ak2, Akap8l, Akr1d1, Aldh6a1, Ang,
Apoa1, Apoa5, Apoc1, Apoe, Arap1, Arl1, Aspg, Atp13a1, Atp5f1c, Atp5f1d, Atp5mc1, Atp5mc3, Atp5pb, Atp5po, Atp6v1c1, Avpr1a, Azgp1, Bnip3l, Bsg, Btf3, C13h1orf115, C18h18orf32, C3, C4bpa, C5l1,
C9, Calm3, Cbs, Ccdc47, Cd302, Cdc50a, Cdo1, Ces1c, Cfi, Cideb, Cisd1, Cmbl, Cmpk1, Cmss1, Coa5, Col18a1, Copb2, Cops9, Cox19, Cox5a, Cp, Cpb2, Cpn1, Cpq, Cpt1a,
Creg1, Ctbs, Ctdsp1, Cth, Ctsc, Ctsh, Cxcl1, Cycs, Cyp2a2, Cyp2c22, Cyp3a18, Dazap1, Dcxr, Ddx1, Degs1, Dgat2, Dhrs1, Dhrs3, Dlc1, Dmgdh, Dnase1l3, Uox, Dnmt1, Ece1, Eci3,
Eef1b2, Eef2, Eif2s1, Eif3h, Eif5, Emc3, Erp29, Etf1, Ethe1, F5, Fahd2a, Fasn, Fbp1, Fbxw5, Fetub, Fgb, Fmo1, Fmo3, Ftcd, Fth1, Furin, Gadd45gip1, Gamt, Gbe1, Gc,
Gcgr, Glod5, Gne, Gnmt, Golga4, Grhpr, Gspt1, Gstm1, Gsta3, Hacl1, Hadh, Hexa, Hmga2, Hnrnpm, Hrg, Hsd17b12, Hsd17b6, Il6r, Inpp5d, Isca2, Isoc2b, Itih3, Ivd, Kat2b, Kdelr1, Kifc1,
Pnp, Klkb1, Kynu, Lcat, Ldha, Ldhd, Lias, LOC679725, Lrba, Lrp1, Maf1, Map2k5, Mat1a, Mat2b, Mdh2, Med1, Mgat4b, Mgmt, Mgst1, Mif, Mpnd, Mrpl14, Mrpl16, Mrpl32, Mrpl9,
Mrps14, Mrps18b, Mrps23, Mrps25, Mrps35, Msrb1, Mtarc1, Mtch2, Mtor, Mtss1, Mvk, Mxd4, Myh9, Naxd, Naxe, Ncln, Ndufa10l1, Ndufb8, Ndufs2, Ndufs7, Ndufv2, Nedd4, Ninj1, Nit1, Nit2,
Nlgn2, Nnt, Nob1, Nop53, Npc2, Nr1h3, Nrbp2, Nubp1, Nudt16, Nudt4, Numb, Nupr1, Orm1, Os9, Osgin1, Otc, Pah, Papss2, Park7, Pbld1, Pccb, Pfkfb1, Phb2, Plbd2, Pmpca,
Pmvk, Pnrc1, Pnrc2, Pold4, Polg2, Popdc2, Ppa1, Ppie, Ppp1r3c, Prdx1, Prkd3, Proc, Prodh1, Prodh2, Psma4, Psmb3, Psmd3, Pts, Pttg1ip, Puf60, Pxmp2, Rab17, Rab29, Rab5if, Rarres2,
Rbm8a, Rcl1, Rdh11, Rdh5, RGD1561181, RGD1565889, Rida, Rmnd5a, Rnf130, Rnf19a, Rnf8, Rnpep, Rpl10a, Rpl32, Rps11, Rps17, Rps19, Rps20, Rraga, Sae1, Samm50, Sar1b, Sdc2, Sdf2l1, Sdf4,
Sdhb, Sds, Sec22b, Sec23b, Selenop, Septin2, Serpina11, Serpina3c, Serpina3m, Serpina3n, Serpind1, Serping1, Sigmar1, Slc22a1, Slc22a18, Slc22a7, Slc25a10, Slc37a4, Slc66a2, Slpi, Smim14, Snw1, Sod2, Sparc, Spcs3,
Srp68, Srsf5, Ssr3, Stard10, Stat2, Stat3, Stip1, Stmp1, Sult1a1, Sumo3, Tars1, Tbca, Tgoln2, Tm9sf2, Tmbim6, Tmem150a, Tmem205, Tmem256, Tmem50a, Tmem53, Tmt1a, Tor1a, Tpcn1, Tprg1l, Tpt1,
Trap1, Tst, Tuba1b, Tubb4b, Txnip, Ube2b, Ubqln1, Ubxn6, Ugp2, Upb1, Uqcc2, Uqcrc2, Urah, Usp3, Vapb, Vkorc1, Vps29, Vtn, Wbp1l, Wbp2, Xylb, Ybx1, Ypel3, Zfand6, Zfp260,
Zfp36l1

Down-regulated or lower (248):
Rrp7a, Slc40a1, Rps8, Vdac3, Pitpnb, Nr1h4, Mpdu1, Atp6ap2, Rcbtb2, Cd74, Fabp1, Cops2, Slco2b1, Calm2, Stt3b, Abhd2, Tspan12, Cavin3, Kctd6, Rps10, Acadl, Ndufa5, Hao2, Cyb5a, Rpl29,
Mpst, Amacr, Selenof, Smpd1, Sccpdh, Slc38a3, Hp, Gucy1b2, Dynll2, Retsat, Rpl12, Sod1, Tmem14c, Secisbp2l, Cyp2c11, Dars1, Rpl6, Canx, Tcp1, Myd88, Mag, Rnls, Araf, Sult2a1, Nsdhl,
Golga7, Pck1, Itih4, Slc25a30, Txndc15, Rpl23, Sub1, Zfp36, Ndufb10, Ankrd13c, Lage3, Faap24, Kmt2b, Asgr1, Chst10, Akr1c14, Gclc, Inpp5b, Pgrmc2, Ephx2, Ca3, Tram1, Cyp7a1, Tacr1, Cyp1a2,
Hsd17b2, Nptxr, Fabp7, Ugt2b15, Shfl, Lactb2, Mrps7, Snx3, Babam2, Xpo7, Pgap6, C4bpb, RGD1564906, St3gal6, Lamp2, Kcna2, Slc39a8, Clpx, C1qa, Rpl39, Cox7b, Gabarap, Mrps30, Chmp5, Tmem147,
Alb, Acsl1, Srsf11, S100b, Rnase4, Tyrobp, Ttn, Hacd2, Itpa, Hmgcr, Spp2, Slc7a9, Smad5, Rps3a, Tmem97, Mtpn, Use1, Comt, Vdac2, Adamts1, Churc1, Pdia5, Urod, Abi1, Ldhal1,
Atp5mc2, Adtrp, Cept1, Cd14, Psmc2, Pacc1, Rpl10, Ndufb5, Slc25a25, Herpud1, Pabir1, Decr1, Dusp7, Ndel1, Psma6, Serf2, G0s2, Ghdc, Slc10a1, Tmed7, Hspe1, Ddx24, Ndufa3, Ppp1cb, Scp2,
Tat, Apcs, Mpc1, Ccl6, Cyp51, Mogs, Acsl4, Zfp410, Sdcbp, Alad, Ran, Tsku, Macroh2a1, Maob, Havcr1, Crot, RT1-Da, Amfr, Banf1, Psmc1, Hnrnpk, Mvd, Cyp2c6, Icam1, Mrps16,
Bri3, Gsap, Vps51, Jtb, Apoa2, Nsun2, SULT1C1, Rack1, Rbis, Gk, Inhbe, Dpys, Rab38, Dlat, Son, Rbbp7, Asic3, Srd5a1, Cxcl12, Nme2, Ubl3, Arf4, Pecr, Pemt, Hprt1,
Fads1, Ibsp, G6pc1, Zfp354a, Cyp2e1, Nr0b2, Adipor2, Tmed9, Nipsnap3a, Lman1, Akap4, Ndufaf8, Cnot10, Snrnp25, Msmo1, Ugdh, Serpina10, Notch2, Depp1, Asgr2, Dusp2, Sult1e1, P4hb, Clcn1, Psmd2,
Ap2m1, Hand1, Id2, Hspa5, Tsc22d1, Psmb7, Mgat1, Pdia3, Gsta2, Pigr, Gck, Anpep, Hmgcs1, Khk, Gjd2, Glul, Pon1, Sert1, Rps6, CES5, Echs1, Rpsa, Plpp3

Gene list: Pioglitazone-3 mg/kg in Corn Oil-Rat-Liver-1d
